Organism: Mus musculus
Source: Enrichr library HDSigDB Mouse 2021
Set type: gene signatures collected for Huntington's disease research
Resource: https://www.hdinhd.org/

Genes (137):
Aatk Ablim2 Adcy5 Ank3 Ano4 Aplp1 Apoe App Arhgap23 Aspa Atp2b1 Bin1 Cd81 Cd9 Cdc37l1 Cdh20 Cdk19 Ckb Cldn11 Clmn Csrp1 Ctnna3 Daam1 Dock10 Efnb3
Elovl7 Ephb1 Epn2 Erbin Fa2h Fgfr2 Fnbp1 Frmd4b Frmd5 Fth1 Gab1 Gas7 Gjc3 Gna12 Gnao1 Gpm6b Gpr88 Grik1 Grm3 Il33 Inf2 Itch Kcnab1 Kcnk13 Kif13a
Kif13b Kirrel3 Limch1 Litaf Mag Magi2 Mal Map4 Map7 Mapt Mast3 Mast4 Mbnl2 Mbp Micall1 Mobp Mog Myo1d Nbas Nkain1 Nkain2 Opalin Pacrg Pacs2 Pak1
Pak5 Pcp4 Pcyt2 Pde10a Pde4b Pde8a Penk Pex5l Phactr1 Phldb1 Phlpp1 Pik3c2b Plcl1 Plekhg1 Plekhh1 Plp1 Pls1 Ppp1r16b Prickle2 Prkcb Prr5l Ptgds Ptn Ptprd Rap1a
Rcbtb1 Rnf220 Rtn4 Scn4b Shisa4 Shtn1 Sik3 Slain1 Slc24a2 Smad7 Sox10 Spag5 Spock3 Srcin1 St18 St6galnac3 Stmn4 Synj2 Synpr Sytl2 Tmbim1 Tmeff1 Tmeff2 Tmem178b Trim2
Trim59 Tspan2 Ttll5 Ttll7 Ttyh2 Tubb4a Ube2e2 Vmp1 Xrcc6 Ypel2 Zdhhc20 Zeb2

Gene list: Genes Down-Regulated In Oligodendrocytes Of R6/2 Vs WT PMID32681824
Study: PMID:32681824
